Organism: Homo sapiens
Source: Harmonizome dataset CMAP Signatures of Differentially Expressed Genes for Small Molecules
Set type: small molecule perturbation
Association: gene-small molecule associations by differential expression of gene following small molecule perturbation
Measurement: gene expression by microarray

Increased expression (99):
SELP, DPT, ATP6V1D, GPR6, PIK3C2G, SMC1A, KCNN1, TREX1, MKRN3, ZNF222, NBR2, CYP2A6, CD6, MAP3K1, SUPT20H, GATM, SIRPA, FGF6, MCTP1, CDHR2, PARVA, CEACAM3, SEMA4G, TNFSF18, HHAT,
WIZ, SLC12A8, SCG2, IL9R, CELA3A, GBP1, COPZ2, H3C7, STAG3L4, SLC13A4, TTLL1, TSNAXIP1, ART1, CAVIN1, GRIK5, MCPH1, GRM8, SUGP1, ALDH6A1, CYLD, ALDH3A1, DNAJB12, PFKFB2, CALD1, CD58,
BTF3P11, LMF2, WIPF1, ANGPTL2, LILRB3, GRM4, EXOSC2, ICOSLG, PPARD, FLOT1, BORCS6, HPGD, ULK2, NOX5, URB1, CFB, TCP10L, S100A2, SDHD, CD8B, OGA, LIF, CASR, PON1, CPA4,
FBXO41, CALML3, OR1D2, ZC3H7B, CLEC2D, C3orf18, CABP1, TNFRSF14, MID1, ARL4C, FGF4, NOL10, HFE, KIAA0930, TAAR5, ESR1, CHST2, STMN3, CDK3, EPAS1, HPX, SVEP1, TRAK1, RHAG

Decreased expression (97):
- CXXC4 (CXXC finger protein 4)
- DENND4A (DENN domain containing 4A)
- LYPD1 (LY6/PLAUR domain containing 1)
- GABRA2 (gamma-aminobutyric acid type A receptor subunit alpha2)
- CCDC9 (coiled-coil domain containing 9)
- FBXW7 (F-box and WD repeat domain containing 7)
- WDR7 (WD repeat domain 7)
- CIDEC (cell death inducing DFFA like effector c)
- CTSC (cathepsin C)
- MFSD11 (major facilitator superfamily domain containing 11)
- ENTPD5 (ectonucleoside triphosphate diphosphohydrolase 5)
- PCBP4 (poly(rC) binding protein 4)
- PCDHGB5 (protocadherin gamma subfamily B, 5)
- SETD1A (SET domain containing 1A, histone lysine methyltransferase)
- CCDC186 (coiled-coil domain containing 186)
- ICE2 (interactor of little elongation complex ELL subunit 2)
- PITPNM1 (phosphatidylinositol transfer protein membrane associated 1)
- PLEKHA6 (pleckstrin homology domain containing A6)
- ACSL4 (acyl-CoA synthetase long chain family member 4)
- PRODH (proline dehydrogenase 1)
- MUL1 (mitochondrial E3 ubiquitin protein ligase 1)
- REM1 (RRAD and GEM like GTPase 1)
- CHST7 (carbohydrate sulfotransferase 7)
- TMEM120B (transmembrane protein 120B)
- PLA2G3 (phospholipase A2 group III)
- CNN2 (calponin 2)
- IDI2-AS1 (IDI2 antisense RNA 1)
- FGL1 (fibrinogen like 1)
- TMEM209 (transmembrane protein 209)
- RAC3 (Rac family small GTPase 3)
- TBC1D17 (TBC1 domain family member 17)
- OTUB2 (OTU deubiquitinase, ubiquitin aldehyde binding 2)
- FAM131A (family with sequence similarity 131 member A)
- ZNF668 (zinc finger protein 668)
- TUT1 (terminal uridylyl transferase 1, U6 snRNA-specific)
- STEEP1 (STING1 ER exit protein 1)
- MBTD1 (mbt domain containing 1)
- ARRB1 (arrestin beta 1)
- FBXO31 (F-box protein 31)
- USP27X (ubiquitin specific peptidase 27 X-linked)
- SLC35F5 (solute carrier family 35 member F5)
- SAV1 (salvador family WW domain containing protein 1)
- RFXAP (regulatory factor X associated protein)
- H4C6 (H4 clustered histone 6)
- LYRM9 (LYR motif containing 9)
- UGGT2 (UDP-glucose glycoprotein glucosyltransferase 2)
- PLD3 (phospholipase D family member 3)
- PEX26 (peroxisomal biogenesis factor 26)
- CCZ1B (CCZ1B vacuolar protein trafficking and biogenesis associated)
- ZNF816 (zinc finger protein 816)
- CDON (cell adhesion associated, oncogene regulated)
- OAS3 (2'-5'-oligoadenylate synthetase 3)
- JMJD4 (jumonji domain containing 4)
- FLCN (folliculin)
- ALPK1 (alpha kinase 1)
- ATAD5 (ATPase family AAA domain containing 5)
- SPINK5 (serine peptidase inhibitor Kazal type 5)
- KIAA0319L (KIAA0319 like)
- IRF9 (interferon regulatory factor 9)
- ALS2CL (ALS2 C-terminal like)
- SHARPIN (SHANK associated RH domain interactor)
- LGALS3BP (galectin 3 binding protein)
- TMC7 (transmembrane channel like 7)
- RNF31 (ring finger protein 31)
- SIRAL2 (SIR2 antiphage like 2)
- C5 (complement C5)
- KCTD7 (potassium channel tetramerization domain containing 7)
- ZNF747 (zinc finger protein 747)
- MRPL44 (mitochondrial ribosomal protein L44)
- RNPEPL1 (arginyl aminopeptidase like 1)
- ARMC6 (armadillo repeat containing 6)
- SKA1 (spindle and kinetochore associated complex subunit 1)
- ACADSB (acyl-CoA dehydrogenase short/branched chain)
- HYI (hydroxypyruvate isomerase (putative))
- VNN2 (vanin 2)
- FAM169A (family with sequence similarity 169 member A)
- BMP4 (bone morphogenetic protein 4)
- NR1H3 (nuclear receptor subfamily 1 group H member 3)
- MXD3 (MAX dimerization protein 3)
- H2AC13 (H2A clustered histone 13)
- AXIN1 (axin 1)
- S100A4 (S100 calcium binding protein A4)
- KMT5A (lysine methyltransferase 5A)
- B4GALT2 (beta-1,4-galactosyltransferase 2)
- RCAN3 (regulator of calcineurin 3)
- IFI6 (interferon alpha inducible protein 6)
- TMEM132A (transmembrane protein 132A)
- IKZF5 (IKAROS family zinc finger 5)
- VPS33A (VPS33A core subunit of CORVET and HOPS complexes)
- ZBTB48 (zinc finger and BTB domain containing 48)
- FSTL3 (follistatin like 3)
- TTBK2 (tau tubulin kinase 2)
- MAP1S (microtubule associated protein 1S)
- C9orf40 (chromosome 9 open reading frame 40)
- WDR62 (WD repeat domain 62)
- LHX6 (LIM homeobox 6)
- ARHGDIB (Rho GDP dissociation inhibitor beta)

Gene list: iobenguane-6002
